Organism: Homo sapiens
Source: Enrichr library LINCS L1000 Chem Pert
Set type: genes differentially expressed after treatment with a drug or compound
Resource: https://clue.io/

Up-regulated or higher (51):
- AAK1 (AP2 associated kinase 1)
- ADCY2 (adenylate cyclase 2)
- ADH5 (alcohol dehydrogenase 5 (class III), chi polypeptide)
- ALDH18A1 (aldehyde dehydrogenase 18 family member A1)
- ALDH3A1 (aldehyde dehydrogenase 3 family member A1)
- ALMS1 (ALMS1 centrosome and basal body associated protein)
- ALPK1 (alpha kinase 1)
- ASRGL1 (asparaginase and isoaspartyl peptidase 1)
- ATP2B1 (ATPase plasma membrane Ca2+ transporting 1)
- BTBD2 (BTB domain containing 2)
- C2CD5 (C2 calcium dependent domain containing 5)
- CA4 (carbonic anhydrase 4)
- CCL18 (C-C motif chemokine ligand 18)
- CD4 (CD4 molecule)
- CDH3 (cadherin 3)
- CEP72 (centrosomal protein 72)
- CEP76 (centrosomal protein 76)
- CNOT4 (CCR4-NOT transcription complex subunit 4)
- CORIN (corin, serine peptidase)
- CRBN (cereblon)
- CXCR5 (C-X-C motif chemokine receptor 5)
- DNASE2 (deoxyribonuclease 2, lysosomal)
- DNTTIP2 (deoxynucleotidyltransferase terminal interacting protein 2)
- DRD2 (dopamine receptor D2)
- DYNC2LI1 (dynein cytoplasmic 2 light intermediate chain 1)
- FBXO9 (F-box protein 9)
- GPD2 (glycerol-3-phosphate dehydrogenase 2)
- GRID2 (glutamate ionotropic receptor delta type subunit 2)
- GRM4 (glutamate metabotropic receptor 4)
- HDAC6 (histone deacetylase 6)
- IFNA2 (interferon alpha 2)
- IGFBP1 (insulin like growth factor binding protein 1)
- ITGA8 (integrin subunit alpha 8)
- KAT6B (lysine acetyltransferase 6B)
- MNAT1 (MNAT1 component of CDK activating kinase)
- NFIB (nuclear factor I B)
- NPHP4 (nephrocystin 4)
- NPY (neuropeptide Y)
- PLK1 (polo like kinase 1)
- PPP1R14B (protein phosphatase 1 regulatory inhibitor subunit 14B)
- PSMF1 (proteasome inhibitor subunit 1)
- RRN3 (RNA polymerase I transcription factor RRN3)
- SCYL3 (SCY1 like pseudokinase 3)
- SLC11A2 (solute carrier family 11 member 2)
- SNCA (synuclein alpha)
- STX1A (syntaxin 1A)
- TALDO1 (transaldolase 1)
- TANC2 (tetratricopeptide repeat, ankyrin repeat and coiled-coil containing 2)
- TOR1AIP1 (torsin 1A interacting protein 1)
- TRIM13 (tripartite motif containing 13)
- UBQLN2 (ubiquilin 2)

Down-regulated or lower (24):
ADGRB1 ATP2A3 ATP6V0A1 BAHD1 CAPN1 CD84 CDC42 CHD3 DHRS2 DSP ELK4 EML3 FAM53B FMO5 FNDC3A HSPG2 ITCH MELK PGRMC1 PLSCR1 SEC61A2 SNTB2 ZNF821 ZNF862

Gene set: CPC009 A549 6H-vu0415533-1-10.0
